# progressive myoclonus epilepsy DOID-891 mouse GSE47516 sample 517

Organism: Mus musculus
Source: Enrichr library Disease Perturbations from GEO
Set type: genes differentially expressed in disease samples or models against controls
Resource: http://www.ncbi.nlm.nih.gov/geo/

Up-regulated or higher (415):
Pacrg Basp1 Tmem176b Ifitm2 Rnaset2a Cxcl16 Cd163 Ccnk Gvin1 Cd68 Olig2 Gm11544 Pld4 Mlc1 Sox2 Ifi30 Slc35d3 Sh3gl3 C3 Rtp4 Smim48 Hacd2 Psme1 Cd79b SIGLEC5
Plin2 Clec10a 9330199C07Rik AU020206 Tafa3 Emp2 Fxyd7 Fabp7 Tyrobp Ctss Hexb Gimap1 Cst7 Zng1 Kitl Nsg2 Creld2 Abhd4 Cpxm1 H2-T23 Pm20d1 Cst3 Ifitm3 Vegfc Fgf7
Gusb Fermt3 Fyb1 Shox2 AF251705 Lrp4 Cebpd Crhr1 Il22 Adgrg1 Gfap Cybb Cd52 Ifih1 Vxn P2ry12 9530056K15Rik Pdlim4 Krt25 Kcne5 Mmgt2 Hpgd Gm7536 Chst7 Stat1
C1qc Cyp7b1 Gpr17 Tgtp1 Nudt19 Zfp36 Itgb8 Eno1 Nkx2-2 Ccnb2 Pdcd5-ps Cdkn1a Lgals9 Pde8b Abhd3 H2-Aa Ctla2b Dok1 Rasl10b Fxyd6 Ctsc Rai2 Scyl2 Fli1 Olfml3
Frmpd1 Rnf135 Cdhr1 Dnajc24 Nr2f1 Clu Irgm2 C3ar1 Aldh1l2 Tent5a Dsel Aplnr Ifi27 Tgfbr1 Gm14057 Parp9 Cd48 Syce2 Ptpro Mfge8 Pros1 F13a1 Laptm5 Gpc2 Arhgef33
Slc30a10 2810019C22Rik Mpeg1 Naprt Rgcc Gbp10 GM19879 Kcnb1 Wtip Pcdhb3 Lrrtm3 Ccl12 Ube2c Maob Igsf3 Gsg1l S100a1 Stx1a Fzd9 Serpine2 S100a8 Ifi35 Rnase4 Ppp1r14c Suclg2
Gpr34 Ptprc Lfng Slamf9 Pcdh10 Klk1b9 Chi3l1 Ctla2a Mamdc2 Dnah7b Folh1 Mn1 Cd34 Dctn5 Nid2 Lyz1 Serpina3n Agmo Grk5 Ctxn2 Siglech Pxdn Scn3b Slc43a3 Adat2
Adrb1 C1qb Slc25a34 Cntn6 Tox3 Rgs10 GM19586 Fcgr3 Ntsr2 6330525I24Rik AU015263 Cxcl10 Rlbp1 Tubb2a-ps2 Tlr2 Myo1f Ifit3 Smarcd3 Iigp1 Sdr42e1 Aif1 Gabra2 Arrdc2 Tlr13 Lims2
AI467606 Lilrb4a Cd53 9630013A20Rik Gask1b Sdf2l1 Rasgef1b Pcdh8 Cck Grm5 Cd9 3110080E11Rik A830010M09Rik Irf8 Plek Cxcl14 Dio2 Reep6 Fscn1 Cebpa C030009O12Rik Klhl42 Tac1 Lcn2 Bbox1
Antxr2 Lpxn H2-Q7 Oasl1 Mki67 Tspan6 Ms4a6b Oprl1 Matn4 C530044C16Rik Slc15a3 Cyba Ngef H2ac23 Gbp3 Rdh5 Naf1 1700022A22Rik Rrm2 Pon3 Parp12 Svep1 Rida Lxn Ahsp
Rgs19 Rab13 P4ha2 Apoe Prr35 Col11a1 Ly86 Chil3 Cxcl13 Cmtm3 Xlr4b Gm2590 Spin2c Eps8 Ccl6 Tril Lgals3 Rasgrp3 Oasl2 Il20rb Anxa3 Npl Aqp4 C4b Emcn
Usp18 H2-Eb1 Slc4a1 Rin2 St8sia4 Ch25h Clmb C330006P03Rik Tmem71 Kcnk2 Scaf1 Col25a1 Rnu7 Aspg H3c15 Ctsh Id3 Crym Hacd4 B2m Vstm4 Cks1b Nrk Gbp6 H2-K1
Irgm1 Plppr1 Itgb2 S100a6 Trim30a Lpl Mthfsl Zcchc24 Itgax Irx2 Cd44 Ccl3 Gpnmb Tex14 Cmtm6 Hspa1b Tph2 S100a9 Vim Cep83os Gm7444 Tst Dapk1 Mmp14 Ifit1
Ifi202b Sat1 Timp3 Cpxm2 Dnajc25 Efemp1 Nos1 Ifi44 Plce1 Capg Ctsd Abi3bp Timp1 Celsr1 Dct Gm32819 Csf1r Synpr Pygl Blnk Plekhd1os Agt Ampd3 Gda Cacng5
Osmr Bambi Pth1r C1qa Hpcal4 Mertk Slitrk5 Grn Irf9 Srgn St6gal2 Tmem252 Cx3cr1 Slc25a18 Clec7a S1pr3 Tmie Slc11a1 Galnt12 Brinp3 Fcer1g Ltf Ednrb Cd74 Mdk
Bmpr1b Ldoc1 Cnmd A230059L01Rik Prkd1 2810459M11Rik Xaf1 Ppp1r3c Baz1a Akr1c14 Itga6 Slfnlnc Spp1 Ngp Tmem100 Cd14 Eva1a Cnih2 Csgalnact1 Pdpn Cyp4f14 Ctse Aldh1a1 Ly6h Pcdhb7
Igtp Ctsz Ifi27l2a Plac8 Endou Rabep2 Lyz2 Glra2 Cd83 Rhoj Lgals3bp Adgre1 Fxyd5 Slc19a3 Cd24a

Down-regulated or lower (185):
1700001G17Rik, 1700012B09Rik, 1700016H13Rik, 1700020G03Rik, 1700034J04Rik, 2210008F06Rik, 2310035P21Rik, 2700029L08Rik, 2810408I11Rik, 2900011F02Rik, 2900076A07Rik, 3110038A09Rik, 3110047M12Rik, 4632428C04Rik, 4921511C10Rik, 4930507A01Rik, 5033405D04Rik, 5330423I11Rik, 6530409C15Rik, 8030447M02Rik, 9030607L20Rik, 9230114K14Rik, 9430029E18Rik, 9630002A11Rik, 9630050E16Rik,
A130019P10Rik, A230057D06Rik, A330076H08Rik, A830021M18Rik, AA407787, AA408213, Ache, Actl7a, Aldh1a2, Aqp6, Arsi, Asl, Atoh7, AU015603, AU022855, BC037032, Bhlhe40, C030018P15Rik, C76793, C77494, C80865, C81001, Ca12, Calcr, Calml4,
Ccdc40, Ccdc63, Cd96, Cfap52, Chrm4, Cirbp, Clec4f, Clic6, Creb5, Crybb1, Csf2ra, Cstad, Cstb, Cyp2c38, Cyp4f15, D10Ertd761e, D12Ertd125e, D12Ertd673e, D15Ertd30e, D5Ertd163e, D5Ertd683e, D630030B22Rik, D7Ertd59e, Defb42, Dgki,
Dusp1, Dusp5, E030016H06Rik, E130110O22Rik, E130119H09Rik, Ecrg4, Lbp, Enpp2, Esco1, Etnppl, F5, Fam177a, Fbxw21, Folr1, Gas2l3, Gbgt1, Gbx1, Glra1, Gm10330, Gm13112, Gm17508, GM19729, Gm1976, GM19858, Gm20611,
Gm2453, Gm4988, Gm550, Gm9895, Gpr3, Gucy2e, H1f2, H1f9, Igf1os, Igfbp6, Il10, Impact, Inmt, Ints6l, Jun, Kazald1, Kcne2, Kcnj13, Kl, Krtap17-1, Lamp5, Lgi2, LOC100049077, LOC100503611, LOC100505026,
Ltbp2, Lyzl1, Mab21l2, Mal, Mapk12, Mgp, Mmp10, Mobp, Moxd1, Mypn, Ncald, Nefh, Nefm, Npas1, Npb, Nr4a1, Ntf3, Nts, Olfml1, Osr1, Otop2, Pappa, Pcdhb6, Pcdhb9, Phlda2,
Rbp4, Prr32, Prss22, Rab37, Reg2, Ret, Rnf122, Rps4l, Ryr3, S1pr5, Scin, Scnn1g, Scp2d1, Serpind1, Slc2a12, Slc36a3, Slc45a3, Slc47a1, Slc4a5, Slc6a21, Snhg14, Sostdc1, Spag9, Srp54a, Supt4a,
Syt4, Tmem181a, Tnni3, Trf, Tssk2, Ttr, Tyw2, Vgf, Xkr6, Zfp935

Study: GSE47516
